Organism: Homo sapiens
Source: Harmonizome dataset LINCS L1000 CMAP CRISPR Knockout Consensus Signatures
Set type: gene perturbation
Association: gene-gene associations by differential expression of gene A following perturbation of gene B
Measurement: gene expression by L1000 assay

Increased expression (250):
PTGS2 TMSB15A DLK1 HS2ST1 GSTM3 SAMSN1 ARID4A PLAT CDC20 RPA3 GJA1 RTN2 TMEM158 ENC1 FRZB AKR7A2 PEG3 LAMP5 TNNT1 SRGN PDLIM3 SLC26A3 GPM6B TPBG CLC
UGT2B17 CRABP1 MB ACSL5 PRDX2 GPM6A HADHA CDC42EP3 NIPSNAP2 SELENBP1 FEZ1 HEPH PPP2R5C LSM5 FABP1 PKIA PID1 DPYSL3 LMNB1 SST DMBT1 SNAI2 C1orf115 LY75 CLCA1
PRKD3 COPS4 C7 KLRB1 MAP2K6 ITM2A NR2F1 CCNF AK4 PDGFRA LYPLA1 HERPUD1 STK10 REEP1 THBS1 METRN THYN1 MDFIC HEY1 JCHAIN GGH PPP1R2 CXCL14 S1PR1 DCXR
PDZRN3 CD69 SLC25A24 OLFM4 CDKN1B CBX3 NRGN ATP8A1 RNF144A SUB1 FCGBP CNR1 CRIP2 DEK RCN2 PSRC1 CLEC2B HMGB2 CHAC1 HPF1 PTPRN2 CNN3 RNASE6 LGALS1 DNASE1L3
NELL2 SKAP2 CHST2 MMD POLE2 MAD2L1 MFAP2 NES EPHB2 FST EFNB2 LTBP1 ADD3 COMMD8 SKP1 DEFA5 ZBTB18 PDE2A SLC26A2 ZG16 BNIP3L MARCKS TIPRL IL1R1 HSPA13
ADAT1 HSDL2 LEF1 EVI2A RNASE1 HMGN4 SEC23A MEIS2 ANXA6 DDHD2 SERPINE2 PBX1 EREG KCNJ2 ACTR3 USP1 LYRM1 SLC5A6 GIMAP6 ACADM EIF4E TOB1 CD48 GPA33 AASDHPPT
GPR183 COL3A1 GREM1 CDKN2C AKR7A3 CPVL TCEAL9 CYTIP PSTPIP2 SKP2 SERHL2 CLIC5 XYLT1 GAS1 SPARCL1 TGFB1 PPP1CB RSBN1 PADI2 AKT3 PPA2 TMX1 B3GNT1 CEP15 LYVE1
MSMO1 CASP1 GBP1 PPT1 PRIM1 CHN2 CHI3L1 NTS IL10RA EGR2 G3BP1 GUCA2A PRR5L DLGAP5 FGFR3 HAUS3 RTF1 HBD THAP12 ADH5 FAM171A1 CBR4 BEX3 LBR STXBP2
ENPP1 FKBP1B TARDBP TYRP1 LRRN3 TDP2 TOMM34 RBM8A FLNC NMU NDN TSPAN7 ECI2 CSTF2T ID4 PLK1 ASF1A EFHD1 CCRL2 CHP2 IDH2 FAR2 MIS12 TCEAL4 ADAM19
MARCKSL1 C1D ERLIN2 NBL1 SCRG1 IQGAP2 TRPS1 LCP1 PRKAR2B PSIP1 CHKB CDH11 LAPTM4B DACT1 DEFA6 TCFL5 TMED7 CPNE3 MUC2 PLCXD1 PIMREG FPGT MFHAS1 HAT1 TCF21

Decreased expression (250):
HSPA1A, FIS1, WASHC4, YBX3, KRT13, HSPB1, RETREG1, SPRR3, MMP1, HSPB8, PERP, UCHL1, AMDHD2, PPP1R15A, DRAM1, CDKN1A, ISG20, SPRED2, DEPP1, HMOX1, KRT18, TENT5A, TFPI2, RHCG, TGFA,
STK39, ALDH1A1, KLK11, CXCL5, SERPINA3, XPO7, CYB5A, IRS2, MSMB, GPRC5A, SERPINB2, GALNT14, TRIP6, CRYAB, SLC6A14, NPEPL1, PSCA, CD9, RBM47, CUX1, MX1, TNFSF10, PRNP, CCL20, TXLNA,
DNAJB2, PXDN, OAS3, GPX3, RFTN1, INPP4B, BMP2, FNDC3B, SPRR2B, TACSTD2, DEFB1, TACC2, S100A11, HSPA4L, RELB, SULT1C2, CCDC86, SCEL, C1S, GSTP1, MTCL1, GABARAPL1, BAZ2B, MET, KRT15,
PLAAT3, QPCT, CAPNS1, ZDHHC11, IL1RN, NOP2, LTBR, TNFRSF12A, NEAT1, BIK, AKAP12, TJP2, PKD1P1, ZNF91, NPIPA1, EGR1, PCBD1, SPRR1B, TMPRSS11E, SERPINB3, ABHD4, TIPARP, MVP, CD55, CLIP1,
PSAP, TNFRSF10B, MYOF, SPTBN1, MYO6, KRT6A, RNF128, SERPINB4, IFI44L, NT5C2, KRT14, TPD52L1, AQP3, HOXC10, IGF2R, TGFBI, F5, CDKN2A, TARBP1, PKD2, BHMT2, SPOCK1, TRIM16, SLC31A2, POLDIP2,
PMAIP1, BTF3P11, COPS7A, GAB2, MBOAT7, PLEKHA5, VPREB1, DNAJC2, CLDN1, HOXC6, MCM2, HOOK1, GALNT7, AKR1B10, RBPMS, SERPINB7, NR0B1, KLK10, STIP1, LRRFIP1, BAG1, CDC34, CSTA, MX2, RABEP2,
MYC, SOD2, ZBTB35, MSLN, IFI27, TMEM243, PLCB4, ME3, RSRC2, GLRX, SH3TC1, TGM2, PHLDA2, CRNN, CTSL, FOXD1, VGLL4, MED13, KCNJ16, CAV2, ALDH3B1, TIMM17B, TCN1, GSN, MAGEA4,
TRIM22, ARHGEF10, ADGRE5, BLNK, RBMS1, ADAMTS1, SERPING1, ALDH8A1, TGM1, HLA-B, TXNRD1, SLC1A1, HSPA6, AKR1C2, MAGEA1, TNFRSF1A, FLT3, TNS1, LAT2, USP9X, FHL2, WNK1, WDR45, FADS3, AIM2,
OGA, TIMM13, CDIPT, PDCD5, PFKP, LILRA2, MGLL, IRF7, ANGPTL4, P4HA2, RBCK1, UBA1, PDZK1IP1, CALCOCO2, MAOA, RGS5, PBXIP1, KMT5B, DNAJB1, PINK1, PPL, COX6A1, PRSS23, ADIPOR2, ATG101,
CXCL13, NOP56, TNS3, CNPY3, CTBP2, TM9SF3, PLK2, SLC2A6, VAMP8, CSTB, KRT16, GPNMB, ECM1, BTG1, AK2, ATF4, INSR, SQSTM1, NEU1, CNOT4, BICD2, ERBB3, RHOB, AKR1C3, EIF2S3

Set: BCAS1
breast carcinoma amplified sequence 1. This gene resides in a region at 20q13 which is amplified in a variety of tumor types and associated with more aggressive tumor phenotypes. Among the genes identified from this region, it was found to be highly expressed in three amplified breast cancer cell lines and in one breast tumor without amplification at 20q13.2. However, this gene is not in the common region of maximal amplification and its expression was not detected in the breast cancer cell line MCF7, in which this region is highly amplified. Although not consistently expressed, this gene is a candidate oncogene. [provided by RefSeq, Jul 2008] (NCBI Entrez Gene Database, 8537)
Link: https://ncbi.nlm.nih.gov/gene/8537
